7d CHplusDS-Na
Rattus norvegicus, Enrichr library TG GATES 2020

Set type: genes differentially expressed in rat or human cells and tissues after a compound
Resource: https://toxico.nibiohn.go.jp/english/

Genes (25):
- Abhd2 (abhydrolase domain containing 2, acylglycerol lipase)
- Acsf2 (acyl-CoA synthetase family member 2)
- Aqp9 (aquaporin 9)
- Atp1b1 (ATPase Na+/K+ transporting subunit beta 1)
- C1rl (complement C1r subcomponent like)
- Cav2 (caveolin 2)
- Crat (carnitine O-acetyltransferase)
- Cxcl1 (C-X-C motif chemokine ligand 1)
- Cxcl12 (C-X-C motif chemokine ligand 12)
- Cyp4a3 (cytochrome P450, family 4, subfamily a, polypeptide 3)
- Dbi (diazepam binding inhibitor, acyl-CoA binding protein)
- Dhcr7 (7-dehydrocholesterol reductase)
- Msmo1 (methylsterol monooxygenase 1)
- Otub2 (OTU deubiquitinase, ubiquitin aldehyde binding 2)
- Plbd1 (phospholipase B domain containing 1)
- Pmvk (phosphomevalonate kinase)
- Prlr (prolactin receptor)
- Retreg1 (reticulophagy regulator 1)
- Scd (stearoyl-CoA desaturase)
- Scrn1 (secernin 1)
- Sds (serine dehydratase)
- Slc16a13 (solute carrier family 16, member 13)
- Slc25a10 (solute carrier family 25 member 10)
- Thumpd1 (THUMP domain 1 NAT10 acetyltransferase adaptor)
- Tom1l2 (target of myb1 like 2 membrane trafficking protein)
